Organism: Homo sapiens
Source: Harmonizome dataset LINCS L1000 CMAP CRISPR Knockout Consensus Signatures
Set type: gene perturbation
Association: gene-gene associations by differential expression of gene A following perturbation of gene B
Measurement: gene expression by L1000 assay

Increased expression (250):
ADIRF, IFI27, PLAAT3, FIS1, CLEC3B, CYP1B1, RNASE1, AREG, MIR22HG, NUDT9, MT1E, ADH1B, IGFBP6, NT5E, SPRED2, CYP4B1, EFHD1, G0S2, GPRC5A, EFEMP1, C1orf54, DEPP1, S100A10, FABP5, ANXA1,
SPINK1, POLR2D, FABP4, CPM, HMOX1, DKK1, CRYBG1, TM4SF1, LY96, BTG3, PRKAR2B, LGALS3, CTSK, TPST2, CFD, SFN, TGIF1, SAT1, ADGRL4, GPX3, TUBB2A, CAV1, KRT14, MGP, PENK,
PLK2, ADIPOQ, ARHGAP29, KRT19, ZNF395, PLAAT4, ANXA5, TEK, FN1, CHIC2, FKBP11, AKR1C2, MMD, MFAP5, ATF3, HSPA1A, DUSP5, CXCL10, TFPI2, UPP1, CLIC2, HILPDA, TRIM22, ACKR3, FTH1,
CXCL11, TMEM100, AZGP1, ARL4A, PCSK5, ADM, ISG20, PCOLCE2, PCK1, ANXA4, ASS1, PTHLH, SLC30A1, PHLDA2, GIMAP6, ECM2, ALDH7A1, F2RL1, KRT18, MAFB, AKR1C3, EMP1, GPR137B, EFNB2, CHST15,
ADAM9, ISG15, MET, SERPINB2, PTGS2, LDLRAD4, DPP4, CAV2, CCL20, SMURF2, MT1X, CHRDL1, TIPARP, SCGB2A2, IFI6, CD52, RSAD2, AKR1C1, IFI44L, RGCC, STC2, GRK5, CDH1, HNMT, ADGRF5,
OFD1, TNFSF10, COX7A1, RAB9A, CARD10, IFIT1, SLC7A7, CCNG2, GEM, RALA, IL1R1, TRIP12, MS4A4A, AMIGO2, IFIT3, BIK, ZNF423, RPS27L, GPNMB, KIAA0040, PLIN1, TNFAIP8, RCBTB2, VAMP8, IL1A,
PTN, MT1G, CDH5, GATA6, LPAR1, BBX, SPAG9, GSDME, JAG1, BPGM, PJA1, STK26, BIRC3, CSRP2, TFPI, SWAP70, ANXA2P2, MX1, TMEM140, TP53I3, CDKN1A, UCHL1, LYPLA1, FRZB, PLEKHF2,
APOD, MT1M, ZNHIT1, MYO1B, DAAM2, BDH2, GPX1, SELE, SPTBN1, UAP1, KRT15, GDF15, REG1A, GLRX, PPP1R1A, ARHGEF2, ITGAV, MALL, CXCL13, ACVR1, SCPEP1, CREM, LAMC2, JMJD1C, GADD45A,
CKS2, PTK2, PSEN1, MAF, H2BC12, FRMD4B, GLUD1, ATP6V1C1, CLU, SASH1, LHFPL6, ELOB, YPEL5, RIT1, VTCN1, COL5A2, JCHAIN, CYB5A, CNTN1, TMBIM1, AP3S1, RECK, CDO1, CIDEC, PLSCR3,
PMAIP1, THBD, MICB, ADD3, TMEM131L, RAP1B, MDK, THSD7A, CAVIN3, SYNE3, GNG11, LEPROT, LRRFIP1, ICAM2, KMO, CRYAB, PEG10, TOX3, REG3A, SMAD3, RAPGEF2, PELI1, SNHG32, GAS6, EPB41L3

Decreased expression (250):
HS2ST1, MAP7, DLK1, NFATC3, PCSK1, TCN1, COPS7A, IFRD2, TXLNA, PKM, S100A12, BIRC5, KIF20A, FLNA, MYBL2, TFF1, NEFM, SERPINB4, PHB2, MEN1, GRIA2, FOXM1, LCN2, PLK1, DPYSL3,
GUCY2C, AURKB, RAPSN, TPI1, SNAP25, TPM4, IDH2, PCP4, L1CAM, GPM6A, ETFB, KIF1B, DNAJA3, PRKACB, LMNB2, CALML5, ALDH3B2, PCSK1N, RPS6KA1, ASF1B, FKBP10, PAFAH1B3, GAS1, PRKACA, RNF130,
SLC25A11, ALDOA, PRUNE2, SORD, CHKB, ASCL1, SEZ6L2, CSK, CDCA3, FHOD3, HACD1, LYZ, WNT5A, FABP7, SORL1, SEMA4D, APMAP, PACSIN3, PTMS, NT5DC2, PTCH1, PRMT1, CBS, ENO2, KDELR1,
HLA-DPA1, POLR2I, RNASEH2A, DNAJC12, DHFR, GPI, CHGB, CSGALNACT1, ANXA6, WDR7, ICMT, LMNB1, DIRAS3, CAMP, PAN2, FLOT2, LIG1, ACTN1, RNF167, BCLAF1, TMEM158, EEF1A2, BEX1, WFDC1, CIT,
MARCKSL1, SF3B3, TCTN2, FCER1A, CEACAM5, PRPF4, SELL, TRMT5, BCHE, HBB, SCNN1A, PMP2, FPGS, TOP2A, RELN, PTPRZ1, COL18A1, SERPINB3, PDZK1IP1, PADI2, PAX6, SORBS3, H1-10, NEBL, MAZ,
ADAM28, PCNT, SRD5A1, LGALS13, TWF2, DHRS2, CCNA2, HPCAL1, PGLYRP1, PRKDC, KLHDC3, EPHB2, DDX11, LTF, TLN1, COL7A1, CNN2, COLEC11, MAP3K5, GYS1, RNASE2, CPS1, FASN, HAMP, ACTN4,
MCM2, CAD, NCAPD2, PRKAR2A, PON3, KCND3, UQCRFS1, PUF60, MLXIP, OPHN1, HOXB6, DAG1, POU4F1, MLEC, TROAP, UBE2S, CALCA, SPOCK2, DMD, PDLIM3, SAE1, APLP1, TRIM28, POLD2, OLFM1,
KIF18B, ELAVL1, NUCB1, NEIL3, DCTD, UNG, QPCT, SLC35E2B, PEG3, DES, BAALC, CDT1, SV2A, MMP12, MNDA, S100A7, KLHDC8A, SCAMP1, CYC1, ERP29, OTULINL, GAL, CDC42EP4, ELK1, SSBP3,
KRT1, GRAMD1B, DBP, CTBP1, NUSAP1, MRPL36, PRRC2A, KIF15, IRAK1, HERC2, PRC1, FCN1, KHSRP, ZNF185, PRAME, MCCC2, CLDN3, NUCKS1, PIMREG, ADGRE5, PRUNE1, CNPY3, LMAN1, IMPA2, PIP4K2B,
ZNF274, NCAPG2, NPTX1, TRH, FOXL2, HOMER2, KCNK3, RAD23B, PAK4, OIP5, SLC27A2, ARG1, PRKCSH, TNC, ITGA2B, LY6D, TMEM214, CEACAM8, ST3GAL4, PEBP1, ELANE, TESC, NHERF1, FUS, MCM5

Gene list: CDK20
cyclin-dependent kinase 20. The protein encoded by this gene contains a kinase domain most closely related to the cyclin-dependent protein kinases. The encoded kinase may activate cyclin-dependent kinase 2 and is involved in cell growth. Alternatively spliced transcript variants encoding distinct isoforms have been reported. [provided by RefSeq, Dec 2009] (NCBI Entrez Gene Database, 23552)
Link: https://ncbi.nlm.nih.gov/gene/23552
